Tubulin inhibitor 6_NCI-H2347
Homo sapiens, Harmonizome dataset Tahoe Therapeutics Tahoe 100M Perturbation Atlas

Tubulin inhibitor 6 perturbation in NCI-H2347 cell line (Tahoe Therapeutics)

Set type: drug perturbation
Association: gene-drug perturbation associations by differential expression of gene following drug perturbation
Measurement: gene expression by RNA-seq

Increased expression (100):
ACTG1, SAMD4A, EXT1, ZSWIM6, ITGA2, LPP, POTEF, PABPC1, AHNAK, LIMCH1, SDC4, ERBIN, EFNA5, GRB10, TRIO, DSPP, FBXO32, NAV2, FNIP1, VCL, AKAP13, SMURF1, SH3KBP1, ABL2, GOLGB1,
MYO1E, MYL6, HSP90AA1, ANKRD17, MYH9, ARIH1, PDLIM5, CANX, MICAL3, ABTB2, PGBD5, HSP90AB1, ARHGAP5, MACF1, KRT8, GBE1, CTBP2, LAMB3, DYNC1H1, CD109, SEC31A, LMO7, DTNA, RCOR1, ENO1,
RAB7A, PALLD, MACC1, KDM2A, ATXN1, TJP1, MYO6, NR3C1, ALCAM, PARP14, SIPA1L1, ASH1L, TPM3, RAI14, TTC3, HNRNPA1, RNF213, MYOF, ETV6, SPSB1, AFF1, WWTR1, VGLL3, SMAD3, CTNND1,
UBE2H, DUSP10, ARHGEF3, ZBTB20, RUNX1, NEDD4L, RERE, HNRNPC, AGAP1, PPP1R15A, NR3C2, RAB10, JARID2, RALGPS2, ARHGAP20, CDK13, SH3RF1, PLEC, MAP1B, FNDC3B, EIF3A, ARRDC3, BZW1, OCLN, PTK2

Decreased expression (100):
- NDRG1 (N-myc downstream regulated 1)
- GAPDH (glyceraldehyde-3-phosphate dehydrogenase)
- ERO1A (endoplasmic reticulum oxidoreductase 1 alpha)
- FTL (ferritin light chain)
- NAMPT (nicotinamide phosphoribosyltransferase)
- HMGA1 (high mobility group AT-hook 1)
- TMSB10 (thymosin beta 10)
- FN1 (fibronectin 1)
- TSC22D2 (TSC22 domain family member 2)
- TFG (trafficking from ER to golgi regulator)
- S100A10 (S100 calcium binding protein A10)
- FAM162A (family with sequence similarity 162 member A)
- RNF145 (ring finger protein 145)
- CTNNB1 (catenin beta 1)
- CALM2 (calmodulin 2)
- MAP4K5 (mitogen-activated protein kinase kinase kinase kinase 5)
- RPL32 (ribosomal protein L32)
- ZFP36L1 (ZFP36 like 1 zinc finger CCCH-type)
- S100A6 (S100 calcium binding protein A6)
- TOP2A (DNA topoisomerase II alpha)
- MSMO1 (methylsterol monooxygenase 1)
- HSPA5 (heat shock protein family A (Hsp70) member 5)
- PTMA (prothymosin alpha)
- ITGB1 (integrin subunit beta 1)
- RPS23 (ribosomal protein S23)
- RPS6 (ribosomal protein S6)
- RPL8 (ribosomal protein L8)
- RYBP (RING1 and YY1 binding protein)
- HIF1A (hypoxia inducible factor 1 subunit alpha)
- GARS1 (glycyl-tRNA synthetase 1)
- FXR1 (FMR1 autosomal homolog 1)
- DHX9 (DExH-box helicase 9)
- PGK1 (phosphoglycerate kinase 1)
- CAPZA2 (capping actin protein of muscle Z-line subunit alpha 2)
- MATR3 (matrin 3)
- NUP58 (nucleoporin 58)
- UBA6 (ubiquitin like modifier activating enzyme 6)
- SLC38A1 (solute carrier family 38 member 1)
- RPS2 (ribosomal protein S2)
- RIOK3 (RIO kinase 3)
- G0S2 (G0/G1 switch 2)
- MT2A (metallothionein 2A)
- LY6E (lymphocyte antigen 6 family member E)
- TXNRD1 (thioredoxin reductase 1)
- EPCAM (epithelial cell adhesion molecule)
- G2E3 (G2/M-phase specific E3 ubiquitin protein ligase)
- NUCKS1 (nuclear casein kinase and cyclin dependent kinase substrate 1)
- USP3 (ubiquitin specific peptidase 3)
- FOSL1 (FOS like 1, AP-1 transcription factor subunit)
- PPP2R2A (protein phosphatase 2 regulatory subunit Balpha)
- PTP4A2 (protein tyrosine phosphatase 4A2)
- CHMP2B (charged multivesicular body protein 2B)
- PAPOLA (poly(A) polymerase alpha)
- UPP1 (uridine phosphorylase 1)
- TAF1D (TATA-box binding protein associated factor, RNA polymerase I subunit D)
- RPS5 (ribosomal protein S5)
- MARCHF6 (membrane associated ring-CH-type finger 6)
- RPS19 (ribosomal protein S19)
- RPL6 (ribosomal protein L6)
- ANXA5 (annexin A5)
- RPLP1 (ribosomal protein lateral stalk subunit P1)
- ERRFI1 (ERBB receptor feedback inhibitor 1)
- SSBP2 (single stranded DNA binding protein 2)
- TMEM123 (transmembrane protein 123)
- TKT (transketolase)
- AREG (amphiregulin)
- DSTN (destrin, actin depolymerizing factor)
- RBPJ (recombination signal binding protein for immunoglobulin kappa J region)
- TRA2B (transformer 2 beta homolog)
- CLINT1 (clathrin interactor 1)
- TRAM1 (translocation associated membrane protein 1)
- ZNF292 (zinc finger protein 292)
- ADAM9 (ADAM metallopeptidase domain 9)
- UGCG (UDP-glucose ceramide glucosyltransferase)
- MAL2 (mal, T cell differentiation protein 2)
- RPL12 (ribosomal protein L12)
- LMAN1 (lectin, mannose binding 1)
- MXD1 (MAX dimerization protein 1)
- CDK17 (cyclin dependent kinase 17)
- PDIA3 (protein disulfide isomerase family A member 3)
- KDM3A (lysine demethylase 3A)
- RPL11 (ribosomal protein L11)
- SMG7 (SMG7 nonsense mediated mRNA decay factor)
- NFKBIA (NFKB inhibitor alpha)
- DHX15 (DEAH-box helicase 15)
- PPDPF (pancreatic progenitor cell differentiation and proliferation factor)
- FAM3C (FAM3 metabolism regulating signaling molecule C)
- ICAM1 (intercellular adhesion molecule 1)
- RIPK2 (receptor interacting serine/threonine kinase 2)
- PELI1 (pellino E3 ubiquitin protein ligase 1)
- PPP1R2 (protein phosphatase 1 regulatory inhibitor subunit 2)
- PSMD14 (proteasome 26S subunit, non-ATPase 14)
- TAGLN2 (transgelin 2)
- YBX3 (Y-box binding protein 3)
- UBC (ubiquitin C)
- ANKRD37 (ankyrin repeat domain 37)
- RPL28 (ribosomal protein L28)
- RPL34 (ribosomal protein L34)
- CD83 (CD83 molecule)
- RLF (RLF zinc finger)
